CDC7 knockdown 96h HCC515
Homo sapiens, Enrichr library L1000 Kinase and GPCR Perturbations

Set type: genes differentially expressed after knockdown, knockout, mutation or overexpression of the named gene
Resource: https://clue.io/

Up-regulated or higher (300):
ABCC5 ABCF2 ABO ACAD10 ACOX1 ADAM23 ADAM9 AGAP2 AGFG2 ALDOAP2 AMN ANGPT4 ANO2 AP3B1 ARL15 ARL2BP ARMCX4 ASB6 ASH1L ATF6B ATF7 ATG10 ATP6V0A2 AVPR1B AVPR2
B4GALNT1 BAHD1 BBLN BMP3 BMPR2 BPY2 BRCA1 BTD C2CD2L CARD9 CASR CCDC28B CCIN CCR7 CCZ1 CD40LG CDK20 CEP63 CFAP410 CHRNA6 CHST10 CIITA CLCNKB CLEC1B CMKLR1
CNOT9 COPS5 COPS8 COQ8A CRCP CRH CRYGC CYCS DCAKD DDX27 DELEC1 DLG4 DLGAP1 DLX6 DNAAF2 DNM1 DOCK10 DOCK5 DOHH DRD2 DRICH1 DUX4L8 EIF3A EIF4G2 ENOPH1
EPO ERAP1 ESRRA FAM120A FAM149B1 FAM90A1 FBXO24 FCHSD2 FGF18 FNTA FOXP3 FUT7 GAPVD1 GEMIN7 GHSR GIT2 GJA9 GLRA1 GLT8D1 GPR45 GPR88 GRIK5 GRIN2B GRM8 H2BC13
HAP1 HCFC1 HCN4 HERC4 HGC6.3 HLA-DMA HLA-DOA HLA-DQB1 HNF1A HNF4A HNRNPUL2 HOXD9 HSPA4 HTR7 IKBKB IL36A INO80D INSRR INTS7 INTS9 IPO8 ITGA2B ITPK1 JAK3 KCNA4
KCNC2 KCNC3 KCNE2 KDM8 KHDC4 KIF25-AS1 KLHL1 KLHL35 KMT2D KRT19P2 KRT75 KRT84 KSR1 LANCL2 LIMD1 LIMK1 LINC01558 LOC100129648 LOC100130331 LOC100130741 LOC100287483 LOC100506571 LOXL1 LPAL2 LRRFIP2
LRTM1 LSAMP MAGEC2 MAP1A MAP3K10 MATN1 MBL1P MDFI MED14 MED18 MED4 MELTF MRM1 MST1L MTHFS MTR MYL10 MYO5A MYO7A N4BP2L1 NCBP1 NECTIN1 NEK1 NEU2 NEUROG3
NOCT NR6A1 NSD1 NUBP1 NUDT18 NUP205 NUP214 OGFR OR1D2 OR1G1 OR3A2 OR5I1 OSBPL7 OTUD7B PACC1 PACS1 PAFAH1B2 PAPPA2 PBOV1 PCDH1 PCDHGA11 PDE6A PDHB PDX1 PIK3R2
PLAAT2 PLCB2 PML PPARD PPP1R12A PRDM16 PRDM9 PTBP3 PTGER3 PTPN14 PTPN21 PTPN22 PTPRS RAD51B RANBP3 RASGRF1 RASSF8 RBBP9 RBL2 RBM17 RCE1 RGS6 RNASEH2B RNF2 RPAP3
RPS6 RRAGB RYK S100A5 S100G S1PR2 SAA3P SEC31B SENP5 SERGEF SHH SIRT5 SLC18A3 SLC22A8 SLC24A1 SLC25A30 SLC9A3 SMARCE1 SMR3A SNAPC5 SNPH SNRNP35 SNRNP40 SNX29P2 SOAT2
SP140L SPAG8 SPATA2L SPIN2A SPTLC2 STAT2 STK4 STMN3 STRN3 SYT2 TADA2A TAF6L TAS2R14 TCL6 TCP11L1 TEC TEKT2 TFCP2 TGFBR1 THRAP3 TK2 TLL2 TNPO2 TRBC2 TRGV5
TRIM17 TSFM TTLL5 TUBA3C TWSG1 UBTD1 UBXN8 USP24 VAC14 VAX2 VPS13B VPS54 WDR74 WHRN WNT16 WNT8B WRN XYLB YAF2 YIF1B YIPF4 YY2 ZFPL1 ZNF221 ZNF550

Down-regulated or lower (300):
ABCC9, ABL2, ACKR2, AGRP, ALAS1, ALPK1, AMELY, AMIGO2, AP4S1, APBA3, APC, ARHGEF38, ARIH2, ART3, ASMTL-AS1, ATAD5, ATP6V1D, ATP9A, AVL9, BAZ2B, BCKDHA, BFSP2, BRWD1, BTBD18, BTN2A1,
BTN2A3P, BTRC, C14orf93, C1orf21, C1orf50, C3orf36, CASP5, CBFA2T2, CCDC134, CCDC70, CCDC82, CCDC87, CCHCR1, CCL7, CEBPB, CHML, CLCN4, CLEC4E, CNOT2, COA1, COPE, COQ8B, COX10, CRK, CTAGE11P,
CYLC1, CYLC2, CYP2R1, CYP2U1, CYP4F2, DAB1, DBF4B, DECR1, DHX34, DIPK2B, DISC1, DNAAF8, DNAJC8, DOCK9, DTNB, DUS4L, DYM, EDA, EFNA2, ELL, EWSR1, EXO5, EXOC3, FAABTP, FAAP24,
FAM186A, FAM66D, FBXL18, FBXO42, FER1L4, FFAR2, FFAR3, FGF16, FGFR1, FMO6P, FOXC2, GABRQ, GAL, GCFC2, GID4, GNL3LP1, GOSR1, GPATCH4, GPKOW, GPR39, GPRIN2, GSTCD, GTSE1, GUCA1B, GUSBP11,
H3C12, H4C1, HDAC3, HIKESHI, HMGXB4, HTR1A, HTR3B, HTR7P1, IFIT2, IL36R, INE1, ISG20L2, KANK1, KBTBD2, KCNA3, KCNC4, KCND1, KCNJ9, KCNK7, KHK, KIF5A, KISS1, KLF12, KRT32, KRT33B,
KRT85, KRTAP2-4, KXD1, LAMB4, LINC00474, LLPH, LOC100131532, LOC647070, LRRC40, MAGT1, MAP2K5, MAP2K7, MAP3K13, MAPK4, MASP2, MED20, MED8, MEF2D, METTL16, METTL2B, METTL8, MID1, MIEF1, MIOS, MLLT10,
MMP27, MRM3, MRPS11, MT4, MTMR3, MTRF1L, MTUS2, MYC, MZT2B, NADK, NDOR1, NDST3, NDUFS6, NFKB2, NOC4L, NOL10, NPY4R, NPY6RP, NR2E3, NRF1, NSFL1C, OR10C1, OR1E1, OR2C1, OR2H1,
P2RX2, PARD6B, PAWR, PAX8, PCDHA9, PCDHGA8, PCIF1, PDE4C, PDK3, PES1, PGK2, PHAF1, PHC3, PHF20L1, PHKA2, PIAS4, PLEKHH3, PLEKHM2, PLSCR2, PMS2P2, POGZ, POM121L9P, POU2F1, POU6F1, PPCDC,
PPIEL, PPM1E, PREB, PRKAR2A, PRKCG, PRKG2, PRM1, PRPF31, PRR14L, R3HDM1, RAB11FIP3, RAB28, RAP1GAP, RFWD3, RGS12, RGSL1, RHBDD3, RINT1, RNF31, RPA4, RPL37, RPN1, RPS3A, SBF1, SCIN,
SCN5A, SEMA4F, SLC19A1, SLC35E1, SLC37A4, SLC38A12, SLC4A5, SLC68A1, SLC8A1, SMAD5-AS1, SMOX, SMPD2, SND1-IT1, SNORA21, SNRPN, SPG21, ST7L, SUGP2, SVEP1, SYNJ1, SYT12, SZT2, TACR1, TECPR2, TERF2IP,
TEX28, THOC5, TIMM17B, TIMM44, TMC7, TMEM238L, TMEM39A, TNNI3K, TOP3A, TOP3B, TRAPPC6A, TRIM26, TRIM33, TRIM62, TRIP11, TRMU, TSR1, TTC17, TTC21B, TTC4, TTPA, TUBD1, UBE2D2, UBR4, UNC45A,
USP19, VARS1, VEGFD, VENTXP1, VPS13D, WRAP53, WSB1, XPNPEP3, YEATS2, YIPF1, ZBED4, ZBTB17, ZFHX2, ZFP69B, ZIC4, ZNF154, ZNF224, ZNF273, ZNF3, ZNF44, ZNF446, ZNF480, ZNF614, ZNF74, ZNF787
